Organism: Homo sapiens
Source: Harmonizome dataset CM4AI KOLF21J CRISPRi Gene Perturbation Atlas
Set type: gene perturbation
Association: gene-gene perturbation associations by differential expression of gene A following perturbation of gene B
Measurement: gene expression by RNA-seq

Increased expression (274):
DCLK3, JADE2, HTR1A, NTF4, KLRD1, ANKRD7, KIF26B, LGALS9, UMOD, LHCGR, ZNF488, INAFM1, KLF5, HPCAL1, LSM11, VWC2L, TBXAS1, PABPC4L, PROSER2, PSD4, COL9A2, RBM34, LMO1, SHISAL2A, NUDT4B,
FAM47E, ECT2L, MID2, ZNF174, WDR72, DRC10, HSD11B1, C1R, RUNDC3A, DNAAF11, GABRB2, ADSS1, IFIT1, SPDYE12, CES3, FGF22, ZNF853, FAM167B, C1orf53, ACR, CSRP1, MVK, CD5, COL4A3, MAMSTR,
LOX, FOXL2, SOX6, ZNF492, GPR162, MATCAP2, PDZD8, CCDC62, OR2AG2, TMEM171, CD300A, MFAP4, KCNMB1, ZNF233, ARSA, APOBEC3H, HES3, CDNF, SLC26A3, RXFP1, ADGRE5, GNLY, PPBP, TMEM151A, BTC,
MUC1, ADIPOQ, PITPNM3, BTLA, RGL4, ZC3H11C, RAG1, GPX2, BNC1, UNC5CL, HTRA3, HEY1, SLC2A2, SLC1A2, ANO9, LMNTD2, MASP2, C3AR1, SPATS1, H1-6, CPNE8-AS1, DUSP13B, IFT70A, CIMAP1B, LOC124902436,
CFAP276, H2BW2, GARIN1B, ETFBKMT, CARMIL3, PLAAT4, PIRT, SAG, SMTNL2, PRRT4, SH3TC2, TLR5, SP140, CKM, PEX12, BBS5, TEX101, LGALS7B, TMEM229A, LBHD1, CCK, SEMA3G, C1QTNF9, MAGIX, NGEF,
ABCA9, MROH5, ACE2, LRRC71, TAS1R1, PPM1M, KTI12, ATP2B2, TMEM179, TBX22, RPL3L, ACTR3C, CEBPE, RABGGTA, HCRT, DNAJC12, LCN2, NODAL, TAGLN3, C11orf16, ARG1, TRIM55, PCDHGA6, DNAH12, RAB40A,
DDX4, FAM53A, RGN, C5AR2, ACKR1, ZMYND12, HTR2B, DCAF12L2, TFAP2E, SOWAHD, MR1, RASGRP1, SERPINA5, PRPH2, OR4D1, PFN4, IGSF10, SPATA16, DENND2D, SNAP91, FCER1G, RIIAD1, OR52N2, OR52N4, GDPD3,
GDPD5, NRP1, EMILIN1, KLK14, FBXO43, PCDHA11, ZNF841, SVOP, MOB3C, MXRA8, ANKRD53, SCUBE3, DES, MYL5, PI16, CYP26A1, OXT, CEACAM21, DNAH5, GNRHR, TRAF3IP3, OPN1SW, CPTP, GLB1L, CORO6,
TMC3, CHD5, NR4A3, SOST, ACADL, PSD2, GPRASP1, IL18R1, SPINT4, NPIPA7, GPA33, PTPN7, BIN2, FAM229A, FAM229B, TRIM47, PIK3R6, AGBL4, MOGAT3, MSLN, SFN, LONRF2, TMEM82, RGPD1, COL12A1,
SYCE3, LIPA, ARHGAP27, RNF103, HAP1, GADD45G, KIF21A, SYT4, CDH12, KDM6A, HNRNPU, PRNP, PKHD1, MSANTD2, TADA3, ERV3-1-ZNF117, PPP1R16B, ICA1, FLNA, ZNF30, LRRC37A, ZSCAN1, CITED1, EVI5L, UTF1,
CYB561D2, RIPK4, ANKRD35, SCARB2, MYBBP1A, TMX3, FREM3, RHOF, MAN1A1, BBIP1, ANXA4, LAMB1, USP22, NCBP2AS2, CAMKK2, KLHL29, CA8, ZNF649, RAPGEF2, PTDSS2, TEK, LRRC49, TIGAR, LBH

Decreased expression (130):
TTC13, ZNF79, HSD17B7, SPINK2, NHERF2, CCDC7, ZNF491, ZNF34, IPO13, PKNOX2, SYNE1, PCDHGA10, NABP1, CNBD1, B4GALT1, SPTB, HMX2, KISS1R, INPP5J, FOXO3B, PLGLB1, RPS6KA4, GSAP, NPY5R, NINJ2,
RCSD1, SPATA1, BAIAP2L2, BBOF1, FHIP2B, NAT1, PLPPR2, CFAP91, JHY, CPN1, C2orf92, H4C5, CHST2, ITGA4, GPSM1, CASKIN2, SEMA3D, MYO15A, RCE1, MUC16, SPDYE17, SPARCL1, SEC14L6, UBE2D1, NPAS1,
TOP6BL, MAGT1, SLC9A5, WRAP73, ZNF250, ZNF460, ZNF701, H6PD, STOX1, TAF5L, CDC42EP2, INMT, TET2, CORO7, SPIN2B, IKZF5, PACS1, RAB21, PWP1, FTSJ1, PALM, NAPA, P2RX4, MMACHC, BCS1L,
FBH1, ZER1, ITFG2, ERCC8, CXCL12, IFT27, UBE2E3, GNPAT, FAM133B, ZNF724, ZNF267, PDCD2, GPHRA, CRISPLD1, XRN2, UCK1, PTP4A3, SMG6, GANC, BMAL1, FAM204A, CUL2, ZNF3, C5orf22, GTF3A,
SRP19, ZFYVE26, FOXA3, ATP6V0A2, AAK1, GPR75-ASB3, RAB20, RPL10A, ACVR2A, NUCKS1, SEPTIN3, TNFSF11, ZNG1C, ABCA5, BFSP1, SLC7A10, FCHSD1, SRXN1, LMF2, EPHX2, SORCS3, TBL3, SEC62, ADPGK, LZTS3,
MIDEAS, DNAAF2, CYFIP1, TTLL5, ZNF253

Gene list: ATRIP
ATR interacting protein. This gene encodes an essential component of the DNA damage checkpoint. The encoded protein binds to single-stranded DNA coated with replication protein A. The protein also interacts with the ataxia telangiectasia and Rad3 related protein kinase, resulting in its accumulation at intranuclear foci induced by DNA damage. Multiple transcript variants encoding different isoforms have been found for this gene. [provided by RefSeq, Aug 2012] (NCBI Entrez Gene Database, 84126)
